Organism: Homo sapiens
Source: Harmonizome dataset Tahoe Therapeutics Tahoe 100M Perturbation Atlas
Set type: drug perturbation
Association: gene-drug perturbation associations by differential expression of gene following drug perturbation
Measurement: gene expression by RNA-seq

Increased expression (100):
RPS4Y1 ERO1A AKAP12 ZFAND3 RBM39 APP PARD3 HNRNPA2B1 VIM GRAMD1B LDHA NPM1 AHNAK DYNC1H1 TXNRD1 DSCAM PLOD2 CRIM1 RICTOR RERE PABPC1 FMNL2 NFAT5 HSP90AB1 MKLN1
KTN1 HSPA5 LPP TPD52 WDR43 ARIH1 CXCL8 ANKRD11 EIF4A1 PTK2 RPL4 S100A6 RASAL2 AP2B1 ERBIN SIPA1L1 UBASH3B SAMD4A AKAP13 PPP3CA MACF1 TRIO ROBO2 PUM1 KDM3A
HDAC9 GLG1 NOP58 COPA PCBP2 SRGAP1 ERRFI1 EIF1 PPP2R2A UBR5 FLNB PDLIM5 KHDC4 FNDC3B ZNF207 EXT1 WAC HSP90B1 GBE1 RAD21 TBL1XR1 HNRNPU CAVIN1 TM4SF1 KYNU
SIK3 THSD4 ASPH FAM107B EWSR1 IER3 ABL2 PPP2R5E COG5 SEPTIN7 MTHFD1L GPRC5A RHEB SBF2 EIF3A HNRNPC CNOT1 PTPRM SNRNP200 WIPF2 UBAP2L YBX3 MARCHF6 DYRK1A MLLT10

Decreased expression (100):
TMSB10 FTH1 IGF2 PDE4D PM20D1 RPLP1 RPS8 BIRC3 HMGA1 PFN1 IMMP2L RPL36 S100A11 RPS29 EGR1 EDIL3 RPS19 KIAA0319 POLR2A RPS12 WWOX RPS2 PPDPF ROMO1 RPL19
CDK2AP2 TFPI ITGA2 RPL23 RPL28 CNRIP1 RPL9 S100A9 RPLP2 STAT1 CCSER1 ACLY RPS6 ISG15 RSPO3 KIFC3 NFIA RPS25 EEF1A2 HMGB1 CYB5R3 LDHB TBK1 COX4I1 LRMDA
MKI67 FOSL1 LGALS1 SAMD12 ATP5MG DSE RPS20 BMP5 MAP1LC3B NNMT RPL37A RHOBTB3 EPGN SLC26A2 ATN1 LAMA5 MYBL1 CISD1 NCEH1 SHC1 CKLF HDGF NDUFA13 HLCS EIF3K
NEDD8 RIGI RPS27L HEXIM1 CSGALNACT2 CCDC68 RPL17-C18orf32 TSLIG2 FHIT KIAA1328 MRPL13 HSPE1 ATP5F1E FGFR2 GOLM2 PEA15 CHMP1B ACYP2 B2M GSTP1 IFIT1 TUSC3 R3HDM1 ATP5MF FKBP11

Gene set: Idoxuridine_NCI-H2030
Idoxuridine perturbation in NCI-H2030 cell line (Tahoe Therapeutics)
